bhlha15_17170023_pancreas_lof_mouse_gpl339_gds1731
Mus musculus (genes given as human orthologs), Harmonizome dataset GEO Signatures of Differentially Expressed Genes for Transcription Factor Perturbations

Study: GDS1731
Link: http://www.ncbi.nlm.nih.gov/geo/query/acc.cgi?acc=GDS1731
Set type: transcription factor perturbation
Association: gene-transcription factor associations by differential expression of gene following perturbation of transcription factor
Measurement: gene expression by microarray

Increased expression (61):
BNC1, GSTM2, COX8A, RPS6KA2, SNHG1, COPS9, P2RX4, SGK3, ELOC, CANX, ASB11, GSTO1, USE1, GSTM1, PHGDH, CCNL2, TSC22D1, IQGAP2, TRA2B, KDELR3, COL7A1, MBNL1, PYCR2, SMARCA1, C12orf57,
TIMM10, HSPA9, SPCS1, CDK16, SEC11C, PIAS4, PPP1R37, KARS1, PAM, ODC1, UQCRH, GNS, DHRS3, LDLRAD4, DHPS, RPS27L, SDS, CRELD2, BEX3, ELAPOR1, PSME1, NDUFA1, TSPAN13, GJB4, MLLT11,
POLR1D, CCT2, SPAST, MYO7A, SLC7A2, BST2, NDUFA6, PEDS1, QTRT1, TNRC6A, CLIP4

Decreased expression (72):
- TECR (trans-2,3-enoyl-CoA reductase)
- GC (GC vitamin D binding protein)
- VOPP1 (VOPP1 WW domain binding protein)
- CD81 (CD81 molecule)
- TGM2 (transglutaminase 2)
- AP4M1 (adaptor related protein complex 4 subunit mu 1)
- CCNI (cyclin I)
- IGDCC4 (immunoglobulin superfamily DCC subclass member 4)
- NONO (non-POU domain containing octamer binding)
- AK3 (adenylate kinase 3)
- MAP4K4 (mitogen-activated protein kinase kinase kinase kinase 4)
- CENPF (centromere protein F)
- STK39 (serine/threonine kinase 39)
- HNRNPDL (heterogeneous nuclear ribonucleoprotein D like)
- AASS (aminoadipate-semialdehyde synthase)
- TMEM97 (transmembrane protein 97)
- SMPDL3A (sphingomyelin phosphodiesterase acid like 3A)
- TMT1A (thiol methyltransferase 1A)
- GJB1 (gap junction protein beta 1)
- PBX3 (PBX homeobox 3)
- CBLIF (cobalamin binding intrinsic factor)
- FBXO36 (F-box protein 36)
- SCRN2 (secernin 2)
- EIF4H (eukaryotic translation initiation factor 4H)
- TEKT1 (tektin 1)
- NUCKS1 (nuclear casein kinase and cyclin dependent kinase substrate 1)
- MAT2A (methionine adenosyltransferase 2A)
- TPD52L2 (TPD52 like 2)
- PDHA1 (pyruvate dehydrogenase E1 subunit alpha 1)
- AP4B1 (adaptor related protein complex 4 subunit beta 1)
- TFCP2L1 (transcription factor CP2 like 1)
- NCOA6 (nuclear receptor coactivator 6)
- MAPKAP1 (MAPK associated protein 1)
- RPL7A (ribosomal protein L7a)
- UBAP2 (ubiquitin associated protein 2)
- DDB1 (damage specific DNA binding protein 1)
- CALM3 (calmodulin 3)
- TTC7B (tetratricopeptide repeat domain 7B)
- CBX3 (chromobox 3)
- MBD2 (methyl-CpG binding domain protein 2)
- DGCR6 (DiGeorge syndrome critical region gene 6)
- AUH (AU RNA binding methylglutaconyl-CoA hydratase)
- PLA2G1B (phospholipase A2 group IB)
- IMMT (inner membrane mitochondrial protein)
- AHCYL1 (adenosylhomocysteinase like 1)
- ALPI (alkaline phosphatase, intestinal)
- RAB3D (RAB3D, member RAS oncogene family)
- ISOC1 (isochorismatase domain containing 1)
- ATP5PB (ATP synthase peripheral stalk-membrane subunit b)
- CD164 (CD164 molecule)
- HNRNPAB (heterogeneous nuclear ribonucleoprotein A/B)
- SUN1 (Sad1 and UNC84 domain containing 1)
- RND2 (Rho family GTPase 2)
- HNRNPK (heterogeneous nuclear ribonucleoprotein K)
- DDX50 (DExD-box helicase 50)
- CAPZA2 (capping actin protein of muscle Z-line subunit alpha 2)
- TRAM1 (translocation associated membrane protein 1)
- GJB2 (gap junction protein beta 2)
- PLPP3 (phospholipid phosphatase 3)
- NCOR1 (nuclear receptor corepressor 1)
- UFM1 (ubiquitin fold modifier 1)
- GSN (gelsolin)
- NUCB2 (nucleobindin 2)
- RNF5 (ring finger protein 5)
- PDZD11 (PDZ domain containing 11)
- ALDH7A1 (aldehyde dehydrogenase 7 family member A1)
- NTN1 (netrin 1)
- SECISBP2L (SECIS binding protein 2 like)
- GPC1 (glypican 1)
- HNRNPUL2 (heterogeneous nuclear ribonucleoprotein U like 2)
- EGF (epidermal growth factor)
- SWI5 (SWI5 homologous recombination repair protein)
